Organism: Homo sapiens
Source: Harmonizome dataset LINCS L1000 CMAP Chemical Perturbation Consensus Signatures
Set type: small molecule perturbation
Association: gene-small molecule associations by differential expression of gene following small molecule perturbation
Measurement: gene expression by L1000 assay

Increased expression (377):
SNAPC2 LRRC3 ITPKA PITX3 HAUS7 LRRC20 CINP GRK1 EIF4A1 PSPN RHOC PRSS50 NEUROG3 FGF3 S1PR4 ICAM5 MAPK4 H1-3 LFNG ZNF771 SLC2A8 ADGRB2 PRLH BAIAP2 OPRD1
GP9 SIVA1 NPBWR2 FSCN2 THOC5 TREX2 HOXD9 PCDHA10 BCL7C NFE2 GSC2 MMP17 MAPK11 RPS9 KRT36 CRYBB2P1 PODXL2 NCAPH2 LHX5 WDR62 GIPR MTG1 RTCB SNRPB LSR
ARHGAP4 ANGPTL4 TRAIP SLIT1 GJA3 E2F1 MRM1 B3GALT5 BRME1 IFI35 NAA10 GJA5 ZSCAN2 SHH CBX3 PRDM8 POLM DTYMK H1-5 MRPL41 SP110 H4C7 CIB2 RLN1 S100G
DOT1L ERVMER34-1 IKBKG TLX3 ZNF613 PIWIL2 SOX18 ACOT9 ORC5 TSSC4 SHANK1 WDR25 ZMAT5 CAMKV PIN1P1 DDRGK1 AANAT OMP GRIN2D RHBDD3 POLR2D MCMBP MLN CENPX PCDH1
KCNK13 LAGE3 DUSP21 FXYD7 HTR4 NUBP2 TRMU IDH3B NECAB3 ABCD1 CCK TRIM15 PARPBP NOP56 HCK JPT1 NRBP1 ARF5 TMEM222 TMED3 PDLIM2 GSDMD TEX264 MBD3 CLDN11
PRKCG EMC9 WT1-AS CPTP SCNN1D NCS1 ASB4 B4GALT2 DYRK1B KCNF1 AURKB RNF25 MOSPD3 ARFRP1 INSL6 AAGAB IL18BP KCNK7 HIC1 LBX1 POU3F3 GRIK4 CCAR2 CLTB TXNRD2
CLN6 EDC3 ADGRB1 CAMK4 ZNF391 TPSD1 DRG1 ATXN7L1 KCNJ4 HOXB13 ATOX1 GPD1 MSLN ZC3H3 DNAJC8 HTR1A KCTD17 CBX8 MC3R LINC01587 SCNM1 OR3A2 RRP7A FBXO24 CRYGC
R3HDM4 CPLX2 SURF2 SLC39A1 GHSR CRIP2 EIF5A2 MRPS11 MAP6D1 GAS2L1 CCL1 H2AC14 IDH3G MAPK8IP1 THAP3 ENDOU ADAP1 NPPC NPFFR1 HBQ1 FASTKD4 TEAD4 RAB40AL UNC119 IGFLR1
TBX1 ITGAE AGAP2 FKBP8 SMS BCAP31 CHMP4A AKT1 FNDC4 STOML1 GGCT ATP8B3 DKK4 FOXB1 BCAS3 RAB11B SEMA6C ASIP PWP1 ZSCAN16 CDH9 HROB ELOA2 ZNF205-AS1 SAA3P
RLN2 MRM2 CDH10 MYD88 H4C1 PDCD1 MCAT GPR173 INTS1 DAPK3 MAP2 NEUROG2 MLLT1 GLB1L2 EFNA2 GBX1 NSG1 GPS1 TRNAU1AP SGTA ANKRD2 PPP2R2D MLNR TMEM106C NENF
CCDC9 ALOX12B PON2 FOXD3 SLC2A4 COASY PANK2 BRINP3 PPP1R37 DGAT1 ASIC2 NSMF ATP2B3 PAX7 PPCDC CBARP GIPC1 SORBS3 C1orf216 SECTM1 NDUFA9 LIM2 OR7A17 TNFRSF12A NCR1
H2AC25 ETV2 SLC25A10 COPS7B AP4M1 ZNF785 S1PR5 GUCY1B2 NTN3 FAM111A PPY TAFAZZIN PACSIN3 KLHL7 SPC25 OPRM1 TUBA3D PSD CEBPA EMD CENPA BST2 RCC1 TYMP MZT2A
VAX2 EMX1 EIF4E2 URGCP PPP1R2C ZNF358 P2RX2 KCNQ4 BLVRA CACNA1F EFNA4 PPP2R3B FKBPL OGFR ASCL2 SNCB HYAL2 HOXB8 FAM215A SOX21 EEF1AKMT2 SCRT1 GTF2E1 NOC4L ACADS
ACOT8 SYT5 MEGF6 SNN HIF1AN SPAG11B PHLDA3 DUS2 CACNA1B SLC25A22 ABCB8 RWDD2A RBMX2 CLUL1 DPF1 PHKG2 SLC4A8 MYOM2 WNT4 WNT7A DDN GNLY SYNGR4 DCTPP1 BMP3
CACNA1E PPY2P OCM2 TFPT CHAF1A CGB3 CCT8L2 ZFP36L1 RGS12 PTK7 CNDP2 IFNW1 SSTR4 GUCY2D GALK1 GRAP PYGO1 ERI3 PICK1 ETV4 LTB4R H1-1 KCNQ2 SLC4A3 TMEM121
HCFC1R1 EGR4

Decreased expression (173):
BBS1, SMC3, CAPN7, KTN1, SENP6, TIMP3, HMBOX1, PCF11, SATB1, ABCA1, TUT4, CYTIP, ZNF274, SLC43A1, TPCN1, TP53BP2, MAN1A1, SLIT2, SNTB1, FCHSD2, RSRC2, TSC1, BLTP1, DERL1, AMT,
POU2AF1, PPP2CB, RPS11, DCTN6, ANKS1A, UXT, RAP1A, PABPC1, NAA15, CDK14, NFKB1, ARMCX1, CLIP1, COL6A1, AMPD3, TOX3, DEPTOR, NNT, HIPK1, PHF3, DOCK10, FGF9, DIP2C, TASOR2, RBM26,
EDEM3, ATP2A2, PLPP3, FNDC3B, WRN, NISCH, JCHAIN, ALDH6A1, MBD4, ARMCX2, SREK1, CHORDC1, DPYD, AHR, MCF2L, MCM2, MED17, KLHL3, SCARF1, MAN1C1, ANKRD17, RPS6KB1, SF3B1, ARHGAP24, WDR59,
WDFY3, CD53, DOCK9, SCAF8, MILR1, CLCA2, CHST4, NFASC, ADGRF5, HADHB, TXNRD1, RRAGB, MAN2A1, PTER, ZBTB35, MLLT10, WAC, ATP10D, TNIK, SUPT7L, ECHDC3, OR52A1, UTP3, TPP2, USP24,
RIN2, PJA2, ADAMTSL3, LINC01963, PSCA, UST, KAT7, PIK3CG, PRCP, TMEM260, WDR19, PCK2, IRAG2, CA2, GPATCH8, PDIA4, BBX, DDR2, ATF7IP, DENND4A, CD164, SH3BGRL, STAC, NAV2, ERCC4,
LMAN1, CD69, AKAP9, ITGA4, CDH11, RAB3GAP2, ACSL4, SYNJ2, RSU1, GTF2E2, TLN2, NMD3, RNASE6, ZMYND11, SMARCA1, SEL1L3, CEP350, FNDC3A, EFR3B, CD38, ACTC1, VPS13B, COPB1, CEACAM6, GIMAP4,
KLF9, NID2, BEX4, PHLPP1, SERINC1, PLAA, HSPA13, MS4A1, TPST2, POSTN, PLCB4, FTSJ1, GTPBP4, VPS13C, TAS2R4, RAB7A, DTX4, INTS9, ECHDC1, PDE1C, SLC20A2, EXD2, RPL27A

Gene list: BRD-K66253165
